Set: Cerebrospinal Fluid Proteome Of WT And HD R6/2 Mice PMID29166617
Species: Homo sapiens
Database: Enrichr library HDSigDB Human 2021
Study: PMID:29166617
Set type: gene signatures collected for Huntington's disease research
Resource: https://www.hdinhd.org/

Genes (820):
SET RALA ANP32D LRG1 AHCYL2 DDX39A C1QTNF3 NONO CORO2B ACYP1 NFASC GPC1 GSN RPS17 AGRN CTSL BANF1 MYH9 HINT1 B2M NUCLEOLIN ACO2 CPLX2 C1QC H2AC4
CADPS CYB5R3 RNH1 EIF4A2 PGD CCT7 CBLN2 MASP2 ANP32A IGHG3 H1-4 TCP1 SORL1 COL6A1 UBQLN2 PAM YKT6 ENO2 ENPP2 QDPR SLC4A1 PTGES3 CARHSP1 GLO1 ECM1
ALDOA IGHG4 MDH2 ALDH1A1 MTPN GNG12 FMOD KLK6 KPNA3 CAPZB STOM PFN2 TGFBI IRF2BPL NID1 ANK2 GLTP NEFM MBP NUDT21 C2 CDH5 CSE1L EWSR1 AMY1B
H2AC21 MECP2 RNASE4 NRXN3 DPYSL3 PRSS3P2 AKR7A2 SYT2 UCHL1 RPS19 KIF5A GKN3P AFM CST3 NPEPPS H3C2 NME2 SNRPD1 CDH2 PPP5C LBP PSMA1 H2AC12 IGFBP6 HSP90AA4P
TUBB2A AMY2B HNRNPDL CFD RPL18 HPR SPACDR GNB2 SEZ6 C8G HNRNPA1L3 CDH13 YWHAQ SYNCRIP HSP90AB3P CDK5 DYNC1I2 OMG H2AJ CSRP1 HNRNPA1 STARD10 CKM CALML3 GSTP1
AGT GAP43 CLU PF4 SPARC EZR CFI ATP5F1B DCN TGOLN2 PFAS DDX3Y CLSTN1 MBL1P MYOC FHL1 DDX5 ATP6V1B2 CAND1 EEF1A1P5 CNTN1 GLUL CSTB AK1 SPON1
ENO1 H2AC7 LRP1 ACTA1 ACTC1 OTUB1 APOA2 UGP2 EIF3F SUMO3 SEPTIN11 IGHG1 PRKCSH ARHGDIA FN1 AHSG ANP32CP RAN PPP3CA PPP2R1A CPN2 C1QBP TAGLN3 ANXA6 TPM4
LIN7A RPS5 DLG3 SERPINF1 C5 ADAMTS3 RPS16 RDX PPIA PLP1 RAB3D SYN1 IL1RAP EEF1G HSD17B10 HDGFL3 RPS27A YWHAH SERPINA1 IGFBP3 COL1A1 CHD4 HNRNPK IGSF8 CTSS
CADM3 ST13 SRCIN1 CES1P1 PROS1 LDHB PHPT1 HNRNPCL2 APOD GOT1 PON1 KNG1 SOD2 ALYREF SERPINA6 FABP3 CCT6A ADIPOQ IGFBP4 SELENOP CPN1 C9 VCL LGALS1 ABHD14B
ABAT MDH1 ATIC THY1 EIF5AL1 ARF3 ECHS1 ACTR2 SCAMP1 CTNNA2 AMY1A RAB1A APOA1 DMXL2 FSTL1 VAMP1 PRDX6 DKK3 NME1-NME2 MYL6 CBR1 CRP SCRG1 FABP5P3 NME1
S100B ITIH1 PTPRG VTN RBMX ITIH2 AZGP1 SELENOM H2AZ2 PGAM4 CHGA DDX3X SCRN1 PIP5K1C ACAT1 HRG ASRGL1 H3C15 TUBB4A DBI CBLN1 LUM UBE2NL PTPRF RNPEP
AQP4 BCAN PDAP1 UBE2L5 CPB2 SPOCK1 C3 ELOC CAB39L APOC3 AKR1B1 CCT2 RANBP1 IPO5 HNRNPH1 HNRNPF RPH3A APMAP CFH QSOX1 SERPING1 S100A4 IGFBP7 TUBB4B ALB
HNRNPU CYRIB TPI1 UBE2L3 CNRIP1 MYO5A CFP PRDX5 FAM20C HSP90B2P TPM3 OGN FSCN1 P4HB COCH GDA PAFAH1B1 PPIG PRSS2 HNRNPC RAB11B RPSA2 HNRNPL PGM1 VIM
HSPA5 NCAM1 DDX39B CPQ PTMA ACE ACOT1 SST KPNA4 NME2P1 SERBP1 ACOT6 IDH1 ESD ACP1 LCAT RAB11A FASN CRYL1 ITPR3 RPS15A ALAD SPP1 BIN1 CAP1
YWHAG PRDX4 PZP C4A GGH YWHAB SYT1 NAMPT TMSB10 DAG1 PLEK CPLX1 SERPINF2 MSN COL6A2 HPX PRG4 VAMP3 ORM1 DDTL TKT UBB ARF4 CSF1R PURA
FUS MARCKS PRSS1 AEBP1 DDT TXNDC17 CPE F13A1 SERPINA3 ACTN4 DDB1 ALDH3A2 ATP2B2 FGB ANXA5 HMGB1 BASP1 GSTO1 EEF2 STXBP1 SNAP25 HAGH FETUB F10 GLUD2
GPX3 CNP LCP1 PENK SUMO2 FGA PYGM CADM4 SNCB HSPH1 S100A1 FBXO2 SNCG H3C13 ENO3 ME1 RPL15 CNDP2 FKBP1A MAN1A1 SERPINA10 CAPZA2 ITIH3 TPPP ASAH1
SOD3 CA1 ALDH18A1 NUCB1 GABARAPL2 NEO1 SETSIP UBXN1 LGALS3BP CLTC TXN RPL3 S100A9 CORO1A CFB PSMD2 CKB ALDOC MAP4 UBE2V2 VCP SERPINC1 AIMP1 AMY2A CCT3
TSC22D2 ISLR CP SELENBP1 PMPCA IGF2 LSAMP CCT4 ABRACL GPLD1 GRHPR UMPS ADD3 ADD1 SRI RELN HDHD2 MBL2 ORM2 AKR7A3 DDX17 HSPA8 ME2 GSTM5 TMOD2
CAB39 APP STX1B VGF CTSZ CRYZ CA2 SERPINB9 RPL10L AKR1A1 FLNA TLN1 HNRNPA1L2 CHL1 GC PAK1 EIF5A UBA1 PCOLCE BTD CTNNA1 TIMP2 F2 MAPK1 PTPRD
TUBB2B ACTA2 SCG2 RHOC MTAP LRPPRC PRSS3 RPS12 PLG SF3B1 TAC1 S100A6 AHSA1 FAM3C NTM PALM UBE2N SPTAN1 VCAN LDHA GP1BA GSTM1 COTL1 ST13P4 SDF4
TIMM8B GNB1 SERPINB6 RMDN3 SNCA MMP2 PPP1R1A TARS1 PLXDC2 H2AC8 AMBP VAMP2 ACTBL2 PSAT1 RBP4 H3C14 PGAM1 GPI STMN1 NUTF2 PSAP MAP1B SH3BGRL3 PYGB ARHGDIB
PHYHIPL ACTB CTSB AQP1 RAB3A RAB8B TST FABP5 TMSB4X CALB2 GSTT1 INA HSPB1 CLIC4 LTA4H PDIA3 PCSK1N EFHD2 LIN7C H1-3 C1QA PKLR S100A13 SRSF3 GMFB
SLC25A5 GDI1 IGHM CTSV ALDOB SAA4 TPPP3 ANXA1 CALCA UBC YWHAE AHCY RAB10 TALDO1 NRCAM LGI1 DDX4 PHGDH G6PD IGFBP2 PAFAH1B2 RAB25 LYZ B3GNT2 CD5L
HSPD1 CRKL F5 CLEC3B RPL12 SKP1 ACOT2 RIDA HSPE1 HSPG2 FBLN5 RBP1 FEN1 UBA52 RPS13 APOB CRTAC1 SCRN3 HNRNPCL1 NPPC COL1A2 SEPTIN14 TSC22D3 TNR PRDX2
GDI2 CFL2 GLRX3 FKBP1C CAPN1 ECRG4 PEBP1 TPT1P8 KPNB1 APOH NELL2 NCAN GLOD4 SPARCL1 ACTG1 CES1 SYN2 NPTX1 GSTM2 AMY1C EEF1A2 NACA DHX9 APOM GPAM
SCG5 ATP6AP1 RAB8A NCAM2 IGFBP5 PSMA2 CLIC1 ARF1 AKR7L ARPC4 C4B_2 UBQLN1 PDCD6 HSP90B1 PRDX1 SERPINI1 HNRNPA2B1 MAP2 EFEMP1 SCAMP5 MOG MANF MIF HP H2AC20
HNRNPD NEGR1 MRPL12 MYH10 PRNP CFL1 PTPRZ1 IMPA1 WDR1 SF3A1 RPLP1 ACOT4 NEDD8 PLEC KLKB1 TSC22D1 PGLS SLC25A4 PSME2 HSP90AA1 SLC3A2 MAP1LC3A TOMM40 ACADM PF4V1
NPM1 TPP1 C4B YWHAZ EEF1A1 IPO7 A1BG PDXK APOA4 FGF1 ALDH9A1 IGFALS PRDX3 HSP90AB1 ERP29 LMNA APCS HNRNPCL4 SPTBN2 GM2A RAB3C SERPIND1 C1QB NPTXR SNAP91
PEA15 RAB13 CACNA2D1 CAPG GLUD1 GFAP IFNAR2 CD44 TAGLN2 PGK1 COPA BLVRB CNTN2 CELSR2 SCG3 SPTBN1 COL18A1 SH3BGRL NEFL SERPINB1 SEMA7A PA2G4 DDAH1 PPIB PARK7
RAB15 GAPDH TPT1 RPLP2 COL3A1 F12 CRYAB NAXE NRXN1 STX1A ACTN1 ACTG2 KXD1 NAP1L1 WARS1 TBCA CAT PTGDS MAPT DPYSL2 SOD1 NPC2 CTSD HMGB2 EIF4A1
NDRG2 CHP1 DPY30 CCT5 RHOA RPS7 F13B HDGF H2AZ1 HK1 FBLN1 GAPDHS GANAB APLP1 ALDH2 DMTN H1-2 CALR TTR EIF5A2 KIF5C PLTP PADI2 HSPA4 HNRNPA3
APOE ST13P5 MB GSTM4 FGG ATP1A3 PPT1 APOC1 CHGB RPSA PSME1 IGHG2 CALB1 JCHAIN ME3 PCMT1 SEPTIN7 ACYP2 HEXB GNPDA2
